betonicine-3642
Homo sapiens, Harmonizome dataset CMAP Signatures of Differentially Expressed Genes for Small Molecules

Set type: small molecule perturbation
Association: gene-small molecule associations by differential expression of gene following small molecule perturbation
Measurement: gene expression by microarray

Increased expression (100):
ARVCF, BIRC3, MRTFA, NDN, STUM, AGO4, HEMK1, PTGDS, TSC2, IGLJ3, EFR3B, OR2F1, WDR33, PLAAT2, MSI1, STMN3, PRY, S100A8, UMPS, GK, SKIL, CYP2B6, ABCB4, CASP2, HECW1,
EFNB3, SSBP1, SH3BP2, SRPK2, SCN8A, CYP4F2, TNFRSF25, PATZ1, TTLL4, SRSF5, MARK4, RHAG, SLC17A4, ELP6, H3C11, TPM2, CREBZF, OSBPL10, ZSWIM1, ZBTB44, MON2, PIGN, MTRF1L, PON3, DSC3,
MBD2, PBXIP1, COL7A1, HS3ST2, TRA2A, PURA, C3orf18, BUB1, CLEC2D, NLRP1, NEUROD1, TAS2R1, FLOT1, DNAAF11, DMRT1, MOBP, GPR137, CYP3A7, LTC4S, STAT5B, PTH1R, TASL, CTIF, MYLK, PCDH1,
ENTREP2, TTLL1, CAPN10, NFKBIL1, TEX15, CEP41, SGK2, LEPR, NUMA1, FGF2, RPL35A, PDAP1, LTB4R, KLHL18, EFNB1, TTC39A, RHOH, FABP7, LMTK2, PNMA3, PRKACA, EPOR, WNT16, C10orf95, CYP3A5

Decreased expression (97):
ADAM23, ADAMTSL3, ADTRP, AHSP, AIRE, AMT, APOBEC3C, ARC, ARHGEF6, BATF, BMP10, BMP15, BTF3P11, C8orf44, CCNK, CD3D, CD74, CD82, CD83, CEP112, CFAP70, CHRNB2, CLIP4, CORT, CPNE7,
CRIP1, CST6, CYP2B7P, DEPDC5, DNMT3A, DOK2, DSPP, EFNA3, EMID1, ERN2, F2RL2, FBXL7, FGF13, FLJ22184, FOXF2, GALR2, GPNMB, H2AC18, HCAR3, HERC5, HOXC5, HROB, IHH, ITM2C, KCNJ14,
KLRG1, KRT9, LEFTY1, LIME1, MADCAM1, MAOB, MMP13, MMP17, MMP2, MMP3, MNMIP1, MOB3B, MX1, NAA11, NKX2-8, NPY4R, ONECUT2, PCBP3, PCOTH, PDK1, PGLYRP4, PWAR5, RAB40C, RAI2, RCAN3,
RELN, RFPL1S, RNF39, SH3TC1, SLC16A4, SLC7A7, SLCO2A1, SPINK1, SPRR1B, ST6GALNAC5, STAB2, STIM1, TMOD2, TNFRSF14, TNFRSF8, TOP6BL, VIM, VPS39, XYLT2, ZNF134, ZNF205, ZNF695
